# CPC006 SNGM 6H-BRD-K68548958-20.0

Organism: Homo sapiens
Source: Enrichr library LINCS L1000 Chem Pert
Set type: genes differentially expressed after treatment with a drug or compound
Resource: https://clue.io/

Up-regulated or higher (85):
CTRB2, MELK, IL16, HNF4A, C11orf71, CACNA1I, AAGAB, HUNK, ATXN10, CD44, LOX, DICER1, RB1, CDK10, MPC2, ATP2C1, ARHGAP33, HUS1, UBR7, ITGB5, P2RY13, GUF1, HSPG2, EDA, MVB12B,
CEP57, RNF167, GTF2E2, KIF18B, MIS18A, POLG2, UBE3B, AGK, RAD50, ODR4, NREP, VAMP1, CCND2, PHGDH, ACO2, COL4A3, PRPSAP2, ARHGAP35, ZNF586, PRCP, BEX4, TAF5, UTP14A, MEAK7, DHFR,
CCDC59, MPP3, EN1, CALU, HNRNPA3, BSPRY, PTK2B, TAF1A, FAM234B, ATP2B3, HSPH1, IGFBP1, FAM107A, CASP6, APEH, PHKB, NUDT21, AKAP13, DVL1, MBNL1, HNF4G, ADAMTS7, APC, JUN, CEP68,
RBMS1, P4HA2, ECEL1, BCKDHB, TBC1D1, CBLL1, LAP3, CCL25, HSP90B1, MOG

Down-regulated or lower (131):
SNAPC3, CHRNG, CEP131, CREB1, EPHX2, DEPDC5, RNASEH2A, SOD2, ALDOA, ELK4, NPR2, IMPDH1, SERPINB3, IGL, SLC30A10, ZNF10, CD8B, RUVBL1, ZNF79, PLSCR4, HHEX, IKBKE, FBXL6, CACNG4, ATOX1,
SRC, ARL4A, NALF2, POP5, ATP2C1, CAST, ZZEF1, APOOL, SIKE1, SLC29A1, KDSR, ZNF787, BNC2, SLC38A6, DIAPH2-AS1, HLTF, SRPK3, TSPAN3, NQO2, SSTR3, ZSCAN16, ASAH1, VCAN, PLSCR2, ZNHIT6,
ARHGAP25, SLC38A7, PLXDC1, EGFR, ZNF783, DENR, ABI2, ZNHIT2, BBX, EVA1B, NEU2, CEP83, COL8A1, RPL31, PSMC6, IQSEC3, PVRIG, ZSCAN12, AP3S2, ABCD3, COPB2, CLEC1B, CHD3, RFPL2, GDI2,
FANCI, SMYD3, RIMS2, DRD1, RFX1, ANKRA2, SLC22A1, C5, HOXD12, ARAP2, HEBP1, SNX13, BBS4, SQLE, PLXNA1, GNPAT, PLP1, ZYX, DAXX, FMO2, ALDH9A1, NCK2, IER3, SPN, ATF4,
DTNB, ADH5, ATP6V0A2, ZSCAN18, ADAMTS2, SPAG7, AP2S1, SPPL2B, POLR3F, PLS3, PPP1R14B, CALCB, SIRT5, IPO13, ZNHIT3, SPINK2, ZNF862, DHRS2, DEK, IKBKB, DSP, ERC2, LSM14A, SLC3A2, ZPBP,
NTRK2, SRGN, PODXL, NOSIP, NRF1, PLXNB1
